Genes Up-Regulated In Astrocytes Of zQ175DN Vs HdhQ20 PMID32681824
Homo sapiens, Enrichr library HDSigDB Human 2021

Study: PMID:32681824
Set type: gene signatures collected for Huntington's disease research
Resource: https://www.hdinhd.org/

Genes (336):
CDS2, MANEAL, DDX3Y, SYT7, YLPM1, GNG3, ESF1, ZBTB37, ATP6AP1, MACF1, SYPL1, CASD1, DDX3X, SETX, ALG11, SYT4, FAM120C, POLR2A, LPAR1, HSPA13, GAP43, NRXN1, NEGR1, ELOVL5, DMXL2,
MYCBP2, CPNE8, RFTN1, GDPD1, SOX11, KIDINS220, UGCG, GPRASP1, NAV1, PTPRS, ZNF292, MAPKBP1, TRIO, SEC61A1, SEL1L, HSP90B2P, LRP8, ATP2C1, TMEM178B, FAM3C, PCSK1N, KCNG1, SYT12, SCD, WDR35,
PRKAR2B, CCDC47, TAC1, WDFY3, RBFOX2, ZDBF2, TNFRSF11A, NEXMIF, MT-ND1, GABRG3, ITM2B, CPE, CACNA2D1, ISLR2, TTBK1, H2BC5, SCN3B, APOD, NRCAM, ONECUT1, POM121C, MT-CYB, PCDHB6, PRMT6, AKAP11,
GANAB, TNIK, CELSR2, CLSTN1, MLLT11, ARFGEF3, HERC2, ITM2C, MTF2, SLC2A14, CHL1, FRY, REV3L, IL6ST, ABHD12, EXTL2, PRICKLE2, GLS, UBR5, ROBO2, NEDD4, NF1, PRPF8, SNTG1, NCDN,
GNAI1, PCDH11Y, ZNF483, LEMD3, SULF2, SLC4A7, DYNC2H1, PPIP5K1, BMPR2, MARCHF6, NAP1L2, GRIN2B, ENPP5, GAD2, DHX9, ACSL3, RASGRF1, NALCN, ADAM23, NCAN, MYH10, SERPINE2, ADGRB3, DPP10, RGS8,
DYNC1H1, CDKL2, CLCN3, TMEM278, FOSB, PDS5B, ECE1, STUM, TSPYL4, MTDH, CLCN4, WDR37, STT3B, CACNB4, ZFHX4, SV2A, ATP1B3, SLITRK1, SYT1, OPHN1, PRRT3, FLRT1, LRP11, LY6H, EML4,
PTPRA, RTN3, PDZD8, PTCHD4, NFASC, GPR101, RANBP6, TAPT1, ABCA1, S1PR5, GABBR2, ATP1A3, UNC5C, SLC6A1, PCDH7, SORCS2, TMX2, TMBIM6, APLP2, CNTNAP2, SLC2A3, PTPRR, CDC50A, B3GALNT1, HSP90B1,
ITGAV, OPRL1, PRNP, DIXDC1, NCEH1, ATP1B1, TM9SF3, TCAF1, ATRX, KNDC1, SNX14, SSR3, EDEM3, TM9SF2, LRRN3, SEMA3A, CUL1, NPY1R, CASP8AP2, GABRA1, HEATR5B, TMX4, CANX, SLC4A4, ATG2B,
DDX20, INSYN2B, RBFOX3, HSPA4, TAF1, SORL1, KIF5B, NRSN2, TMEM131, TSPAN13, WDR7, ATP8A1, PNMA2, HERC1, SCG2, NLGN3, ANAPC1, SPRN, LRP1, SYNGR3, TMEM59L, RNR2, ZNF488, CNNM1, LRRN2,
CSMD3, GPM6A, FAIM2, MESD, TCEAL5, GPR155, ACP2, ADGRL3, CD47, NCAM1, SERINC1, RSF1, APMAP, LMO3, CBX4, GPM6B, SLC6A15, CYRIA, KCNA1, ATP6V0A1, LMBRD2, TAF1L, MAT2A, TSPAN3, PCDH10,
NCAM2, VPS13D, SLC30A1, SLC32A1, RSRP1, GABRB2, ROBO1, ZDHHC21, GDA, DAG1, CSRNP2, DCX, PCYOX1, NR4A2, DOCK10, RIT2, MAP9, CDH11, SNX13, VMP1, GABRG2, GLG1, LAMP1, NEURL1B, MGA,
LAPTM4A, CDC40, PCM1, HECTD4, RAB9B, SYT11, CPD, ASTN1, CSRNP3, DNM3, DIP2B, HGSNAT, BIRC6, TCEAL3, MBP, MATR3, ST7L, NEO1, PCDH11X, TRRAP, TNFRSF13C, SYP, SNRNP200, SPOCK2, SUN2,
ERP29, RELCH, UBR4, ANKLE2, FBXL20, PPIP5K2, SEC62, BPNT2, MT-CO1, GRIA2, LRIG2, LGI1, TRO, REEP5, PRKACB, PCDH1, ATP2A2, STMN2, DNM2, LMBRD1, DDX5, MAGEE1, SERINC3, PDIA3, PHIP,
PCDH19, MAP1B, COPA, POM121B, ALCAM, SCAPER, POM121, NAPB, CELF4, KTN1, HSPD1
